Gene set: Pioneering Isl1 Cardiomyocyte Fate GSE80383 1
Species: Mus musculus
Database: Enrichr library RNAseq Automatic GEO Signatures Mouse
Study: GSE80383
Set type: genes differentially expressed between conditions of a GEO RNA-seq study

Up-regulated or higher (250):
4930521O11Rik, Aarsd1, Aatf, Abcd4, Actr10, Adra2a, Ahcy, Ahnak, Ahsa1, Alkbh1, Anln, Anp32b, Apcdd1, Apoe, Appbp2, Arel1, Arf6, Atic, Bcar3, Bex1, Birc5, Bub1b, Ca4, Ccna2, Cct5,
Cdc20, Cdc25a, Cdc34, Cdc6, Cdca8, Cdh11, Cdk1, Cdkl1, Cdt1, Cep128, Cgnl1, Chaf1a, Coq6, Daam1, Dab2ip, Dbf4, Dcaf4, Ddx39a, Dlst, Dnaaf2, Dph5, Dusp9, Eef1d, Eif2b2, Eif2s1,
Eif3b, Eif4a-ps4, Eif5a, Eno1, Eno1b, Ercc6l, Erg28, Erh, Erhrt-ps, Fabp5, Fam162a, Fam78a, Fancm, Fbln2, Fcf1, Fgf15, Fgf3, Fkbp3, Flt1, Fntb, Foxh1, Frmd6, Fth1, Fzd10, Gata1,
Gclm, Gins1, Gm10275, Gm13690, Gm15459, Gm21970, Gm2223, Gm44503, Gm5884, Gm6166, Gm8355, Gm8730, Gm9625, Gmnn, Grwd1, Gtf2a1, Heatr1, Hmga1, Ifrd2, Incenp, Isca2, Ism2, Itga2b, Kif15, Kif20a,
Kif22, Klhdc2, Kntc1, Kpna2rt, Kpnb1, Ldha, Lig1, Lrr1, Lyar, Mad2l1, Mad2l2, Map4k5, Max, Mcm10, Mcm5, Mcm7, Med6, Melk, Mid1ip1, Mideas, Mis18bp1, Mn1, Mnat1, Mogat2, Mgat2, Msx2,
mt-Cytb, Mthfd1, Mybbp1a, Mybl2, Myo10, Naa10, Nek9, Nemf, Nfxl1, Nin, Nob1, Nop16, Nop2, Notch3, Npc2, Nrde2, Nucks1, Nudc, Nudt4, Pa2g4, Padi3, Pals1, Pclaf, Pes1, Pgk1,
Pgk1-rs7, Phospho1, Pkm, Pole2, Polg, Ppic, Ppm1a, Ppp1r7, Ppp2r5e, Prpf39, Psen1, Psma3, Psmc1, Ptgds, Ptpro, Rad51ap1, Ran, Rbm25, Rdh11, Rfc5, Rnf113a2, Rnf17, Rpl10a-ps1, Rpl19, Rpl23a,
Rpl36al, Rpl4, Rpl6, Rplp0, Rplp2, Rps12-ps9, Rps2, Rps24, Rps25, Rps29, Rps6-ps4, Rpsa, Rrm2, Rrp12, Rrs1, Runx1, Ruvbl2, S100a10, Sall3, Sav1, Serbp1, Shmt2, Slc39a9, Slc6a6, Slc7a5,
Slirp, Smc4, Snw1, Spata7, Sptlc2, Srsf5, Stard8, Susd6, Sycp3, Tcf7, Tdp1, Tead4, Tipin, Tkt, Tmem97, Top2a, Tpx2, Trim71, Trim8, Trip13, Trmt5, Ttc7b, Tubb4b, Ube2c, Uhrf1,
Umps, Urb1, Vars1, Vdac1, Vipas39, Vti1b, Wdr36, Wdr46, Wdr89, Ybx1, Zbtb1, Zc3h14, Zfp410, Zfp423, Zfp639, Zfp773, Zfp961, Zfp986, Zfp992, Zfyve1, Zfyve26, Zmynd8, Zpr1, Zwilch

Down-regulated or lower (250):
Abat, Acsl1, Actc1, Actn2, Adamts15, Adamts1, Adcy6, Adgrl2, Akap13, Alpk2, Alpk3, Angpt1, Ap1s2, Apela, Arid3b, Armh4, Asb2, Atp1b1, Atp2a2, Atp2b1, Bicd1, Bmp10, Btg2, Cacna1c, Cacna1d,
Cacna1e, Capn6, Casz1, Ccbe1, Ccdc141, Ccnd2, Cd84, Cdhr1, Cdkn1c, Cdo1, Cemip2, Ckb, Cmya5, Col11a1, Col18a1, Col2a1, Cpe, Cpeb2, Cpm, Crabp2, Cracd, Csrp3, Cyria, Ddx3y, Dgkk,
Diras2, Dnm1, Dusp18, Dusp6, Ednra, Eef1a2, Eif2s3y, Emcn, Epha7, Ephb1, Erbb4, Esrrg, Fbxo32, Fhod3, Filip1, Fn1, Foxg1, Frmd4b, Frzb, G430049J08Rik, Galnt17, Gata5, Gata6, Gfra3, Gli1,
Gm27029, Gm28230, Gm7367, Gnao1, Gprasp2, Gyg1, Hand2, Hcn1, Hcn4, Hdac9, Hectd2, Hoxa10, Hoxa11, Hoxa13, Hrc, Hs6st1, Hspa1b, Hspb7, Igfbp5, Igfbpl1, Irx2, Isl1, Itgb3, Jag1, Kcnf1,
Kif26b, Kitl, Klhdc8b, Klhl23, Klhl24, Klhl7, Lama2, Laptm4b, Lbh, Ldb3, Lgi2, Lrrc10, Lrrc39, Mab21l2, Malt1, Man2a2, Mcub, Mecom, Med12l, Mef2c, Meis1, Mgat5b, Pfn2, Mpped2, Msi2,
Mterf3, Mtus2, Mybpc1, Mybpc3, Myh6, Myh7, Myl1, Myl2, Myl3, Myl4, Myl7, Mylk3, Myo18b, Myo6, Myocd, Myom1, Ndrg2, Nebl, Nedd4l, Neo1, Nid2, Nkx2-5, Npas4, Nr4a1, Nrep,
Nxf3, Obscn, Oprk1, Osbpl10, Pakap, Pam, Parm1, Pax1, Pax9, Pcdh8, Pcdhac2, Pde3a, Pdzd2, Per1, Pgm5, Phlda2, Piezo2, Plagl1, Plekha7, Pln, Plppr5, Popdc1, Popdc2, Popdc3, Potefam3a,
Ppp1r14c, Ppp1r3d, Prkce, Prkg1, Prrx1, Prrx2, Ptges3l, Pyy, Rarb, Rasgrp3, Rassf5, Rbm20, Rbm24, Rcsd1, Reep1, Rem2, Ret, Rgs4, Rgs5, Rims3, Rassf4, Cck, Rprm, Rps6ka2, Rragd,
Ryr2, Scrn1, Scube1, Sema5b, Sema6d, Sesn3, Sfi1, Sfrp1, Sfrp5, Sh3bgr, Shh, Six1, Slc22a17, Slc24a2, Slc8a1, Smarcd3, Smpd3, Smpx, Smyd1, Sorbs2, Sox6, Sphkap, Spon1, Synpo2, Synpo2l,
Tbx5, Tcerg1l, Tecrl, Tenm3, Tenm4, Tgfb2, Thbs4, Tiparp, Tle4, Tmem181a, Tmod1, Tnnc1, Tnni1, Tnnt2, Ttn, Twist1, Usp13, Uty, Vcan, Wnt2, Xirp1, Ypel2, Zbtb20, Zfp608, Zim1
